# DYNC1I2

Organism: Homo sapiens
Source: CM4AI KOLF21J CRISPRi Gene Perturbation Atlas, Harmonizome

Up-regulated genes (348):
AARD, ABCG2, ACE2, ACSL6, ADH4, ADORA2B, AFF2, AGER, AKAP14, AKAP3, ALDH1B1, ALMS1, AMFR, ANAPC16, APOL2, AQP5, ARHGAP24, ARL2, ARSA, ARSI, ASPN, ASTL, ATAD3C, ATP11B, ATP8A2,
BHLHA15, BMP2K, BMP4, BOLL, BORCS6, BORCS8, C11orf16, C12orf42, C16orf86, C19orf38, C19orf73, C1orf50, C2CD2L, C2CD4C, C2orf78, C2orf81, C3orf18, C3orf49, C8orf74, CA1, CACNG4, CAPSL, CASP7, CASR, CATSPER2,
CAV2, CBY3, CCDC110, CCDC170, CCDC196, CCDC92, CCK, CD19, CD300A, CDC42EP1, CDH17, CERS3, CFAP210, CFAP418, CFAP73, CFAP97D2, CHCT1, CHST2, CKMT1B, CLRN1, COL6A3, COMMD8, COPA, CORT, CPED1,
CPTP, CR1L, CTRL, CTSO, CXorf58, CYP27B1, CYP2A13, DACT1, DAGLA, DKK2, DNAI7, DNAJC28, DOCK6, DOCK7, DSC3, DYDC1, EDC3, EFCC1, EFHD2, EIF4E2, ELOVL1, EME2, EML4, EPOP, EPPIN,
ERFL, ERICH6B, ERVH48-1, ERVMER34-1, F2RL1, F5, FAM169A, FBLN5, FBN1, FBP2, FCER1G, FER, FES, FGD3, FGF20, FGFBP1, FIZ1, FNDC5, FNDC8, FOXJ1, FOXO4, FOXP2, FPGT, FRS3, FYN,
G2E3, GAB3, GABRB1, GABRE, GAL3ST2, GAS2, GBP1, GC, GCNT7, GDPD5, GGT7, GIPR, GLRX, GMDS, GOLGA6L10, GOLGA6L7, GPR180, GPR19, GPR83, GPRC6A, GRID2, GUCA1B, H1-2, HHAT, HHEX,
HIGD1C, HLA-DOB, HLA-DRB1, HMGCLL1, HOMER1, HSD3B7, IDUA, IFIT1B, IL17B, IL40, ILKAP, INPP1, INPP4B, ISY1, ITFG1, ITGA11, ITGA5, ITGB4, ITGB7, ITIH4, JOSD2, JPH2, KASH5, KCNH4, KCNK4,
KCTD16, KLF9, LCN12, LCNL1, LEAP2, LEF1, LINGO2, LMTK1, LOC112694756, LRATD2, LRMDA, LRP8, LRRC3, LRRC37A, LRRK2, LRRN4, LTB4R, MAD1L1, MAP1LC3B2, MATN4, MBP, MFSD6L, MINAR2, MKLN1, MMP14,
MRPL15, MYO10, NAALAD2, NACAD, NCAN, NFE2, NIBAN3, NLRP1, NLRP10, NMNAT1, NOTCH2NLA, NPIPB2, NR2E3, NRARP, NSD1, OPCML, OR10A2, OR2H2, OR7C1, OR9H1, OTOA, OVCH1, PABPC1L2A, PARS2, PAX6,
PCDHA5, PCDHAC1, PCDHGB1, PCDHGB6, PFKFB1, PGLYRP1, PIK3CB, PLA2G4B, PLA2G7, PLCL1, PLN, PMEL, PNCK, POLR1H, PON3, PPP2R5B, PPP3R1, PRB3, PRDM16, PROK2, PRR4, PSG3, PTGER4, PTGES, PTPN3,
PYY, RAB24, RAB3A, RAD51AP2, RAF1, RASSF5, REEP6, RGN, RGPD4, RGPD6, RNF212B, RORB, RPP25, RUMY2, S100A16, SAMD11, SENP1, SEPTIN11, SERPINC1, SERPIND1, SEZ6, SH2D7, SIGLEC15, SIT1, SLC15A2,
SLC17A7, SLC1A2, SLC22A23, SLC22A4, SLC22A7, SLC45A1, SLC5A12, SLC9C2, SLIT1, SMARCD3, SMPD2, SNTB2, SOD3, SPATA12, SPATA45, SPDYE18, SPINK1, SPMIP2, SPR, SSUH2, STAR, STAT5A, TAFA3, TCEANC, TDRD10,
TENT5C, TEPSIN, TGFB3, TGM2, THBS1, TMBIM1, TMEM150B, TMEM154, TMEM17, TMEM179, TMEM200C, TMEM278, TMEM38B, TMEM63B, TMIE, TMTC4, TNC, TNFRSF11B, TNMD, TOGARAM1, TRHR, TRIM34, TRPM6, TSC22D2, TTC29,
TTC33, TTYH3, TUBE1, UBOX5, UQCRHL, USP37, VSTM2B, VWC2, WNT4, XKR9, YAF2, YY2, ZBED8, ZBTB32, ZHX1, ZNF189, ZNF287, ZNF304, ZNF316, ZNF540, ZNF547, ZNF776, ZNF816
